isoetarine-7170
Homo sapiens, Harmonizome dataset CMAP Signatures of Differentially Expressed Genes for Small Molecules

Set type: small molecule perturbation
Association: gene-small molecule associations by differential expression of gene following small molecule perturbation
Measurement: gene expression by microarray

Increased expression (97):
- ADAM17 (ADAM metallopeptidase domain 17)
- ADAM23 (ADAM metallopeptidase domain 23)
- ADCY9 (adenylate cyclase 9)
- AKAP7 (A-kinase anchoring protein 7)
- ALDH1B1 (aldehyde dehydrogenase 1 family member B1)
- ALDH7A1 (aldehyde dehydrogenase 7 family member A1)
- ATP6V1C1 (ATPase H+ transporting V1 subunit C1)
- BAG4 (BAG cochaperone 4)
- BIRC7 (baculoviral IAP repeat containing 7)
- BLVRA (biliverdin reductase A)
- CASP3 (caspase 3)
- CBX7 (chromobox 7)
- CC2D1A (coiled-coil and C2 domain containing 1A)
- CD302 (CD302 molecule)
- CDH8 (cadherin 8)
- CDK3 (cyclin dependent kinase 3)
- CEACAM5 (CEA cell adhesion molecule 5)
- CLASP2 (cytoplasmic linker associated protein 2)
- COPE (coat protein complex I subunit epsilon)
- CTNNBIP1 (catenin beta interacting protein 1)
- CTNS (cystinosin, lysosomal cystine transporter)
- DCTN1 (dynactin subunit 1)
- DHRS2 (dehydrogenase/reductase 2)
- DSTYK (dual serine/threonine and tyrosine protein kinase)
- DVL2 (dishevelled segment polarity protein 2)
- ERCC4 (ERCC excision repair 4, endonuclease catalytic subunit)
- EVA1B (eva-1 homolog B)
- FAABTP (fatty acid amide binding transmembrane protein)
- FAM120C (family with sequence similarity 120 member C)
- FBLN1 (fibulin 1)
- FCMR (Fc mu receptor)
- GADD45G (growth arrest and DNA damage inducible gamma)
- GIT2 (GIT ArfGAP 2)
- GLRX (glutaredoxin)
- GLS (glutaminase)
- GPR137 (G protein-coupled receptor 137)
- GPR153 (G protein-coupled receptor 153)
- GSK3A (glycogen synthase kinase 3 alpha)
- HAPLN1 (hyaluronan and proteoglycan link protein 1)
- HDGFL3 (HDGF like 3)
- HNMT (histamine N-methyltransferase)
- HSD17B6 (hydroxysteroid 17-beta dehydrogenase 6)
- IFT54 (intraflagellar transport 54)
- JAKMIP2 (janus kinase and microtubule interacting protein 2)
- KCNMB4 (potassium calcium-activated channel subfamily M regulatory beta subunit 4)
- KRIT1 (KRIT1 ankyrin repeat containing)
- LIG4 (DNA ligase 4)
- LOC257152
- LOC399491
- LYPD1 (LY6/PLAUR domain containing 1)
- MFSD11 (major facilitator superfamily domain containing 11)
- MIIP (migration and invasion inhibitory protein)
- MLLT3 (MLLT3 super elongation complex subunit)
- MPPE1 (metallophosphoesterase 1)
- MRPS18C (mitochondrial ribosomal protein S18C)
- MTCL2 (microtubule crosslinking factor 2)
- NAV2 (neuron navigator 2)
- NF1 (neurofibromin 1)
- NF2 (NF2, moesin-ezrin-radixin like (MERLIN) tumor suppressor)
- NIPAL2 (NIPA like domain containing 2)
- NOP16 (NOP16 nucleolar protein)
- NUFIP1 (nuclear FMR1 interacting protein 1)
- OGFOD2 (2-oxoglutarate and iron dependent oxygenase domain containing 2)
- PGP (phosphoglycolate phosphatase)
- PLA2G4C (phospholipase A2 group IVC)
- PLAUR (plasminogen activator, urokinase receptor)
- PLEKHM1 (pleckstrin homology and RUN domain containing M1)
- PLEKHS1 (pleckstrin homology domain containing S1)
- PPFIA3 (PPFI scaffold protein A3)
- PTPN1 (protein tyrosine phosphatase non-receptor type 1)
- QKI (QKI, KH domain containing RNA binding)
- RFTN1 (raftlin, lipid raft linker 1)
- RGS12 (regulator of G protein signaling 12)
- RGS14 (regulator of G protein signaling 14)
- RHOQ (ras homolog family member Q)
- RNGTT (RNA guanylyltransferase and 5'-phosphatase)
- RRP12 (ribosomal RNA processing 12 homolog)
- SAFB2 (scaffold attachment factor B2)
- SAMD9 (sterile alpha motif domain containing 9)
- SFXN3 (sideroflexin 3)
- SKIL (SKI like proto-oncogene)
- SLC16A3 (solute carrier family 16 member 3)
- SP100 (SP100 nuclear body protein)
- SPRYD7 (SPRY domain containing 7)
- SRI (sorcin)
- TGFA (transforming growth factor alpha)
- TMEM120B (transmembrane protein 120B)
- TMEM63A (transmembrane protein 63A)
- TREX1 (three prime repair exonuclease 1)
- TRIO (trio Rho guanine nucleotide exchange factor)
- TRPM4 (transient receptor potential cation channel subfamily M member 4)
- TXNL4A (thioredoxin like 4A)
- WSCD1 (WSC domain sialate O sulfotransferase 1)
- WWOX (WW domain containing oxidoreductase)
- ZBTB7A (zinc finger and BTB domain containing 7A)
- ZNF528 (zinc finger protein 528)
- ZNF74 (zinc finger protein 74)

Decreased expression (100):
ABHD18, ALS2CL, ARL15, ATP8B2, BBC3, BBS7, BCL9, BPGM, C21orf91, CDK9, CHST11, CHST8, CIC, CNKSR1, COCH, CORO2A, COX16, CRLF1, CUEDC1, DAPP1, DSPP, EAF2, ENO2, EPHA2, FAAP100,
FAAP24, FBXW7, FGGY, FKBP10, FOXM1, GAN, GLCE, GPR87, GTPBP2, GUCY1B2, HSPA2, IFT70A, INPP5E, IPO8, IRF9, ITGA2, JUNB, KAT2A, KCNF1, KREMEN2, KRT86, LOXL1, MAFB, MAST3, MEIS1,
MFHAS1, MINDY3, MRM1, NDRG1, NPM3, NUP62CL, PC, PLA2G15, PODXL, PPP1R3C, QTRT2, RAC3, RPAP1, RPRM, SAV1, SCD5, SCN1B, SERTAD3, SKA1, SLC25A10, SLC35F6, SLC39A7, SLC9A1, SOX3, SPSB1,
STAG3, TESK2, TLCD3A, TLN1, TMEM51, TNKS2, TNS2, TPRA1, TRAPPC14, TRIM25, TUBA3C, TUT1, UAP1L1, USP5, VAV1, VPS37B, VPS39, ZBED1, ZBTB48, ZNF212, ZNF35, ZNF668, ZNF701, ZNF787, ZNHIT2
